# BRD-A45498368_WYE-125132_HS578T_24_h_0.04_um

Organism: Homo sapiens
Source: Harmonizome dataset LINCS L1000 CMAP Signatures of Differentially Expressed Genes for Small Molecules
Set type: small molecule perturbation
Association: gene-small molecule associations by differential expression of gene following small molecule perturbation
Measurement: gene expression by L1000 assay

Increased expression (68):
- GSE1 (Gse1 coiled-coil protein)
- STXBP2 (syntaxin binding protein 2)
- XIST (X inactive specific transcript)
- NPTX2 (neuronal pentraxin 2)
- TUBB2A (tubulin beta 2A class IIa)
- P4HTM (prolyl 4-hydroxylase, transmembrane)
- NMRK1 (nicotinamide riboside kinase 1)
- COX7A1 (cytochrome c oxidase subunit 7A1)
- FOSB (FosB proto-oncogene, AP-1 transcription factor subunit)
- ZFPM2 (zinc finger protein, FOG family member 2)
- DHRS2 (dehydrogenase/reductase 2)
- F2R (coagulation factor II thrombin receptor)
- IRS2 (insulin receptor substrate 2)
- SERPINF1 (serpin family F member 1)
- ANGPTL2 (angiopoietin like 2)
- JADE2 (jade family PHD finger 2)
- PEG3 (paternally expressed 3)
- COLEC11 (collectin subfamily member 11)
- CTDSPL (CTD small phosphatase like)
- CCL18 (C-C motif chemokine ligand 18)
- EMP1 (epithelial membrane protein 1)
- MYO6 (myosin VI)
- F13A1 (coagulation factor XIII A chain)
- DUSP3 (dual specificity phosphatase 3)
- RANBP9 (RAN binding protein 9)
- CDC42EP3 (CDC42 effector protein 3)
- MAFF (MAF bZIP transcription factor F)
- CCNA1 (cyclin A1)
- LETMD1 (LETM1 domain containing 1)
- STAR (steroidogenic acute regulatory protein)
- KLHL21 (kelch like family member 21)
- DCHS1 (dachsous cadherin-related 1)
- LXN (latexin)
- CLEC2B (C-type lectin domain family 2 member B)
- ZNF91 (zinc finger protein 91)
- ZNF292 (zinc finger protein 292)
- ABCG1 (ATP binding cassette subfamily G member 1)
- SOX4 (SRY-box transcription factor 4)
- GPC3 (glypican 3)
- MAST4 (microtubule associated serine/threonine kinase family member 4)
- DKK3 (dickkopf Wnt signaling pathway inhibitor 3)
- NPDC1 (neural proliferation, differentiation and control 1)
- TOMM20 (translocase of outer mitochondrial membrane 20)
- STAB1 (stabilin 1)
- COL6A1 (collagen type VI alpha 1 chain)
- RGS10 (regulator of G protein signaling 10)
- H2AC25 (H2A clustered histone 25)
- ANK3 (ankyrin 3)
- SLC38A1 (solute carrier family 38 member 1)
- FNBP1 (formin binding protein 1)
- MAMLD1 (mastermind like domain containing 1)
- TIMP3 (TIMP metallopeptidase inhibitor 3)
- DCN (decorin)
- CIRBP (cold inducible RNA binding protein)
- DKK1 (dickkopf Wnt signaling pathway inhibitor 1)
- GPM6A (glycoprotein M6A)
- VAT1 (vesicle amine transport 1)
- HPGD (15-hydroxyprostaglandin dehydrogenase)
- RGCC (regulator of cell cycle)
- IGBP1 (immunoglobulin binding protein 1)
- VPS28 (VPS28 subunit of ESCRT-I)
- DLK1 (delta like non-canonical Notch ligand 1)
- 1060P11.3
- CEP68 (centrosomal protein 68)
- CAMLG (calcium modulating ligand)
- AZGP1 (alpha-2-glycoprotein 1, zinc-binding)
- ADIRF (adipogenesis regulatory factor)
- CDK19 (cyclin dependent kinase 19)

Decreased expression (98):
- PCLAF (PCNA clamp associated factor)
- EGLN3 (egl-9 family hypoxia inducible factor 3)
- CDC25A (cell division cycle 25A)
- SLC7A11 (solute carrier family 7 member 11)
- TIMELESS (timeless circadian regulator)
- FEN1 (flap structure-specific endonuclease 1)
- ASNS (asparagine synthetase (glutamine-hydrolyzing))
- EIF4EBP1 (eukaryotic translation initiation factor 4E binding protein 1)
- MSMO1 (methylsterol monooxygenase 1)
- CDK2 (cyclin dependent kinase 2)
- PGAM1 (phosphoglycerate mutase 1)
- PCP4 (Purkinje cell protein 4)
- ZWINT (ZW10 interacting kinetochore protein)
- AARS1 (alanyl-tRNA synthetase 1)
- AKR1C2 (aldo-keto reductase family 1 member C2)
- SQLE (squalene epoxidase)
- GSTT1 (glutathione S-transferase theta 1)
- FOLR1 (folate receptor alpha)
- ICMT (isoprenylcysteine carboxyl methyltransferase)
- LAPTM4B (lysosomal protein transmembrane 4 beta)
- SDF2L1 (stromal cell derived factor 2 like 1)
- RAB5IF (RAB5 interacting factor)
- EIF5A (eukaryotic translation initiation factor 5A)
- MYCBP (MYC binding protein)
- NME1 (NME/NM23 nucleoside diphosphate kinase 1)
- MCM2 (minichromosome maintenance complex component 2)
- FKBP14 (FKBP prolyl isomerase 14)
- PCNA (proliferating cell nuclear antigen)
- HEG1 (heart development protein with EGF like domains 1)
- PDIA4 (protein disulfide isomerase family A member 4)
- STRA13
- IGKC (immunoglobulin kappa constant)
- ASPH (aspartate beta-hydroxylase)
- PDIA6 (protein disulfide isomerase family A member 6)
- CLIC3 (CLIC family member 3)
- MCM3 (minichromosome maintenance complex component 3)
- RHOQ (ras homolog family member Q)
- YARS1 (tyrosyl-tRNA synthetase 1)
- HSPA5 (heat shock protein family A (Hsp70) member 5)
- CTSZ (cathepsin Z)
- AKR1C3 (aldo-keto reductase family 1 member C3)
- MTHFD2 (methylenetetrahydrofolate dehydrogenase (NADP+ dependent) 2, methenyltetrahydrofolate cyclohydrolase)
- SLC16A3 (solute carrier family 16 member 3)
- TARS1 (threonyl-tRNA synthetase 1)
- CDC6 (cell division cycle 6)
- CCND3 (cyclin D3)
- DTL (denticleless E3 ubiquitin protein ligase adapter)
- PSAT1 (phosphoserine aminotransferase 1)
- WARS1 (tryptophanyl-tRNA synthetase 1)
- PAICS (phosphoribosylaminoimidazole carboxylase and phosphoribosylaminoimidazolesuccinocarboxamide synthase)
- PLAC8 (placenta associated 8)
- INSIG1 (insulin induced gene 1)
- PHGDH (phosphoglycerate dehydrogenase)
- TYMS (thymidylate synthetase)
- MCM5 (minichromosome maintenance complex component 5)
- RRM2 (ribonucleotide reductase regulatory subunit M2)
- PON2 (paraoxonase 2)
- ATP5MC1 (ATP synthase membrane subunit c locus 1)
- SMCO4 (single-pass membrane protein with coiled-coil domains 4)
- VEGFA (vascular endothelial growth factor A)
- MCM6 (minichromosome maintenance complex component 6)
- AKR1B10 (aldo-keto reductase family 1 member B10)
- TPD52 (tumor protein D52)
- POLE2 (DNA polymerase epsilon 2, accessory subunit)
- CCDC86 (coiled-coil domain containing 86)
- GINS2 (GINS complex subunit 2)
- PEX11A (peroxisomal biogenesis factor 11 alpha)
- LRRC59 (leucine rich repeat containing 59)
- IGL (immunoglobulin lambda locus)
- PLOD2 (procollagen-lysine,2-oxoglutarate 5-dioxygenase 2)
- HILPDA (hypoxia inducible lipid droplet associated)
- GCLM (glutamate-cysteine ligase modifier subunit)
- MARS1 (methionyl-tRNA synthetase 1)
- CYB5A (cytochrome b5 type A)
- HMGCS1 (3-hydroxy-3-methylglutaryl-CoA synthase 1)
- POP5 (POP5 ribonuclease P/MRP subunit)
- MATN2 (matrilin 2)
- ASCC3 (activating signal cointegrator 1 complex subunit 3)
- MLLT11 (MLLT11 transcription factor 7 cofactor)
- CENPU (centromere protein U)
- AKR1C1 (aldo-keto reductase family 1 member C1)
- TFF3 (trefoil factor 3)
- BNIP3 (BCL2 interacting protein 3)
- DHCR24 (24-dehydrocholesterol reductase)
- CYP1B1 (cytochrome P450 family 1 subfamily B member 1)
- DDIT4 (DNA damage inducible transcript 4)
- GINS1 (GINS complex subunit 1)
- GBP1 (guanylate binding protein 1)
- TIGAR (TP53 induced glycolysis regulatory phosphatase)
- SNRNP25 (small nuclear ribonucleoprotein U11/U12 subunit 25)
- ALDH1A1 (aldehyde dehydrogenase 1 family member A1)
- BCAT1 (branched chain amino acid transaminase 1)
- NEFL (neurofilament light chain)
- RPN2 (ribophorin II)
- ENO1 (enolase 1)
- PIR (pirin)
- HK2 (hexokinase 2)
- IFI44L (interferon induced protein 44 like)
